# CPC009 VCAP 6H-BRD-A82197375-10.0

Organism: Homo sapiens
Source: Enrichr library LINCS L1000 Chem Pert
Set type: genes differentially expressed after treatment with a drug or compound
Resource: https://clue.io/

Up-regulated or higher (31):
- ADH5 (alcohol dehydrogenase 5 (class III), chi polypeptide)
- AKAP13 (A-kinase anchoring protein 13)
- APMAP (adipocyte plasma membrane associated protein)
- ARID1A (AT-rich interaction domain 1A)
- ASAH1 (N-acylsphingosine amidohydrolase 1)
- ASB4 (ankyrin repeat and SOCS box containing 4)
- C5 (complement C5)
- CAPNS1 (calpain small subunit 1)
- CENPN (centromere protein N)
- CEP135 (centrosomal protein 135)
- CNOT7 (CCR4-NOT transcription complex subunit 7)
- COCH (cochlin)
- CPA4 (carboxypeptidase A4)
- CRB1 (crumbs cell polarity complex component 1)
- CREM (cAMP responsive element modulator)
- DENND1C (DENN domain containing 1C)
- DNPH1 (2'-deoxynucleoside 5'-phosphate N-hydrolase 1)
- EHD3 (EH domain containing 3)
- EID1 (EP300 interacting inhibitor of differentiation 1)
- ERG28 (ergosterol biosynthesis 28 homolog)
- ESR1 (estrogen receptor 1)
- GRID2 (glutamate ionotropic receptor delta type subunit 2)
- H4C4 (H4 clustered histone 4)
- KNOP1 (lysine rich nucleolar protein 1)
- MEIS3P1 (Meis homeobox 3 pseudogene 1)
- MTMR7 (myotubularin related protein 7)
- NBR1 (NBR1 autophagy cargo receptor)
- RBM15B (RNA binding motif protein 15B)
- RENBP (renin binding protein)
- RRP8 (ribosomal RNA processing 8)
- STX1A (syntaxin 1A)

Down-regulated or lower (16):
APOC4, BTD, CALY, GNAS, KATNA1, NR0B1, NR0B2, PKLR, POLD4, PPIB, PTMA, RFC2, SLC19A4P, WNT7A, WSB2, ZNF862
